# BRD-K22385716_-666_MCF7_24.0_h_10.0_um

Organism: Homo sapiens
Source: Harmonizome dataset LINCS L1000 CMAP Signatures of Differentially Expressed Genes for Small Molecules
Set type: small molecule perturbation
Association: gene-small molecule associations by differential expression of gene following small molecule perturbation
Measurement: gene expression by L1000 assay

Increased expression (30):
1060P11.3, AMIGO2, ARNT2, BNIP3L, BTG2, CHGB, CLIC4, CSRP1, FILIP1L, H2AC6, H2BC21, H2BC8, KCTD12, MAP7, MYH11, NR2F2, NRCAM, PAPSS2, PBX3, PEG3, PLA2G4A, PLEKHM1, POU2AF1, PRKACB, PYCARD,
RNF167, SGK1, SH3BGRL, TFPI2, TOX3

Decreased expression (22):
- ALDH1A3 (aldehyde dehydrogenase 1 family member A3)
- LMNB1 (lamin B1)
- CHI3L1 (chitinase 3 like 1)
- STK26 (serine/threonine kinase 26)
- DEFB1 (defensin beta 1)
- EMP1 (epithelial membrane protein 1)
- PCOLCE (procollagen C-endopeptidase enhancer)
- ID3 (inhibitor of DNA binding 3)
- PGGHG (protein-glucosylgalactosylhydroxylysine glucosidase)
- MUC1 (mucin 1, cell surface associated)
- TGFB3 (transforming growth factor beta 3)
- KLF6 (KLF transcription factor 6)
- SPATS2L (spermatogenesis associated serine rich 2 like)
- CCND1 (cyclin D1)
- SPDEF (SAM pointed domain containing ETS transcription factor)
- GGH (gamma-glutamyl hydrolase)
- CSRP2 (cysteine and glycine rich protein 2)
- ICAM3 (intercellular adhesion molecule 3)
- UBE2S (ubiquitin conjugating enzyme E2 S)
- NNMT (nicotinamide N-methyltransferase)
- EGR1 (early growth response 1)
- TIMP3 (TIMP metallopeptidase inhibitor 3)
